Set: CRCGN009_HEPG2_24H:O21
Species: Homo sapiens
Database: Harmonizome dataset Carcinogenome Chemical Perturbation Carcinogenicity Signatures
Description: 2-[(1,1,2,2-tetrachloroethyl)sulfanyl]-3a,4,7,7a-tetrahydro-1h-isoindole-1,3(2h)-dione 5.21 um perturbation at 24 h in HEPG2 (Carcinogenome)
Set type: small molecule perturbation
Association: gene-small molecule perturbation associations by differential expression of gene following small molecule perturbation
Measurement: gene expression by L1000 assay

Increased expression (47):
CDPF1, CNPY3, CHMP6, HERC6, ASCC3, ZNF589, INPP1, DHX29, PNKP, TIMP2, RELB, IER3, SQOR, CRTAP, CCP110, CARMIL1, LPAR2, MKNK1, CYCS, UBQLN2, FPGS, POLD4, GATA2, ABHD6, CBR1,
ILKAP, TUBB6, SFTPB, NPDC1, TOMM34, SMAD3, FOSL1, ZNF536, SLC35F2, MAP7, EGR1, TG, GLRX, DFFA, ERCC1, MRPS10, DDB2, CISD1, XPNPEP1, IL4R, ACOT9, TEX10

Decreased expression (55):
HERPUD1, FGFR4, TCTN1, ISOC1, UBE3C, ZW10, COG2, CEBPA, IDH1, PYCR1, DHRS7, PGM1, ZNF586, HMGCR, ITGAE, TARBP1, VDAC1, MAP4K4, HMGCS1, ICAM3, VAT1, DNAJA3, ARID5B, PGRMC1, LDHD,
AURKB, MYL9, SOAT2, AARS1, PSRC1, PHGDH, HYOU1, RNF130, PLK1, PROS1, SIAH2, B4GAT1, LIPC, RBM15, ALDH8A1, HMG20B, SLC17A2, PCNA, THEM6, TLR4, NSDHL, SLC5A6, NFE2, VAV3, UPK1A,
FBXL12, SPON1, HMOX1, HOXA5, CA5A
